# CTDSPL

Organism: Homo sapiens
Source: Harmonizome dataset CM4AI KOLF21J CRISPRi Gene Perturbation Atlas
Set type: gene perturbation
Association: gene-gene perturbation associations by differential expression of gene A following perturbation of gene B
Measurement: gene expression by RNA-seq

CTD (carboxy-terminal domain, RNA polymerase II, polypeptide A) small phosphatase-like.  (NCBI Entrez Gene Database, 10217)

Increased expression (218):
LTF, PLA1A, TTR, ABCA9, POTEI, PAX7, PITX2, MRLN, ALG10B, MFSD6L, AMDHD1, MAGEA12, EXTL1, TMEM62, RTN4RL1, GABRA6, NGB, BTG4, STRC, RGPD3, BMP5, PTGER1, CTSS, ARMH2, CD80,
SYNGR4, ASMT, RRAD, CD19, TM4SF1, PLIN1, MILR1, SPINK4, SLC6A3, SLC5A1, CELA3B, VWA5B2, NANOS3, CRB1, FGD2, NRAP, TJP2, TDRD9, BSN, PTGFR, C16orf82, RSPO1, NFAM1, FOLR2, DMRTC1B,
HSD3B2, FETUB, PAX6, KCNJ1, MUC5B, CXorf65, SLC25A41, SMIM5, LINC02268, LOC124901449, BDKRB1, OR51M1, FAM90A12, LRRC71, TAS1R1, FGFBP2, OR2D3, TMPRSS3, ASB11, GBP3, DEFB109B, H4C14, SERTM2, IHO1, CFAP276,
TEX55, DIPK1C, GBP6, OOSP1, CELA2A, PRR4, PRLHR, MS4A6E, SRPX2, SBK3, CST11, CD93, ALB, GOT1L1, SLC22A16, IZUMO4, CD300LG, TCF23, NPFF, SPDYC, DMBX1, MAG, DSG1, CCIN, NKX2-4,
SLC6A2, UTS2R, MR1, TF, ARHGAP20, MORN5, PCDHGB5, HP, OR6C75, GBA3, CEACAM16, B4GALT7, SLC32A1, SLC6A20, HSPB9, ALOX5AP, MC5R, C5AR2, HAMP, EBLN1, TRAPPC9, COL6A5, P2RX2, MS4A1, MUC17,
MUC13, NUPR1, CCDC27, SULT2A1, TDRD15, ADAM2, WFDC6, CYP2A6, DRD1, DEFB107B, EFCAB3, PPEF2, NPAS4, OR4M2, MYO1G, SERPINB7, G6PC2, TWIST1, CNGB1, SMCO1, PRSS21, IL23R, ATP1A4, NMUR1, PTGS1,
PRDM13, MMP10, MLC1, OR14A16, ITPKA, CLCNKB, NAA11, MYLK2, PRAP1, KRT72, DMRTB1, POU4F3, PPP1R3G, HPGDS, SNURF, CHRNG, HCST, MUCL3, SMKR1, HJV, MAP6, PEMT, BCL7A, TMEM59L, NIPA1,
RBM4, SMAD6, ZNF101, RXFP1, LRRC8C-DT, ST6GALNAC5, HSPB6, NEK4, AMN, MMP24, APEX2, LRRC8C, ATP2C1, DPP3, TMEM31, HCFC2, RBM11, FKBP7, DLX4, TMEM216, DNAJB2, H1-2, NDRG3, AKAP10, MRPS16,
HARS1, AASDH, H3-3A, MRM2, PAPLN, GOPC, RDH16, ABCA3, BCAS1, NHLH1, TOMM70, SGO2, ARHGAP23, RASGRP1, RNF139, EEF1E1, CHAC2, IP6K1

Decreased expression (119):
- DDX60L (DExD/H-box 60 like)
- ZNF491 (zinc finger protein 491)
- FBXL22 (F-box and leucine rich repeat protein 22)
- LRRC38 (leucine rich repeat containing 38)
- MUSK (muscle associated receptor tyrosine kinase)
- AIFM3 (AIF family member 3)
- CX3CL1 (C-X3-C motif chemokine ligand 1)
- CD5 (CD5 molecule)
- CCL25 (C-C motif chemokine ligand 25)
- ADGRE3 (adhesion G protein-coupled receptor E3)
- APOL6 (apolipoprotein L6)
- TMEM86A (transmembrane protein 86A)
- PCDHB6 (protocadherin beta 6)
- LHX1 (LIM homeobox 1)
- TDO2 (tryptophan 2,3-dioxygenase)
- TBXAS1 (thromboxane A synthase 1)
- PCDHB9 (protocadherin beta 9)
- POPDC2 (popeye domain cAMP effector 2)
- CTDSPL (CTD small phosphatase like)
- SPX (spexin hormone)
- GNG8 (G protein subunit gamma 8)
- KCNK7 (potassium two pore domain channel subfamily K member 7)
- MEIS1 (Meis homeobox 1)
- CATSPERD (catsper channel auxiliary subunit delta)
- COX8C (cytochrome c oxidase subunit 8C)
- ASB2 (ankyrin repeat and SOCS box containing 2)
- PENK (proenkephalin)
- SH3TC2 (SH3 domain and tetratricopeptide repeats 2)
- LAMB3 (laminin subunit beta 3)
- ACSL5 (acyl-CoA synthetase long chain family member 5)
- SPATA31H1 (SPATA31 subfamily H member 1)
- LCT (lactase)
- SLC2A7 (solute carrier family 2 member 7)
- BBS5 (Bardet-Biedl syndrome 5)
- IRAK2 (interleukin 1 receptor associated kinase 2)
- TDRD3 (tudor domain containing 3)
- BCAR3 (BCAR3 adaptor protein, NSP family member)
- SLC10A7 (solute carrier family 10 member 7)
- SLC9A6 (solute carrier family 9 member A6)
- FPGT (fucose-1-phosphate guanylyltransferase)
- TET2 (tet methylcytosine dioxygenase 2)
- SYNCRIP (synaptotagmin binding cytoplasmic RNA interacting protein)
- IMPDH1 (inosine monophosphate dehydrogenase 1)
- HFE (homeostatic iron regulator)
- DNAH9 (dynein axonemal heavy chain 9)
- ZNF181 (zinc finger protein 181)
- OGG1 (8-oxoguanine DNA glycosylase)
- IRS1 (insulin receptor substrate 1)
- ZNF471 (zinc finger protein 471)
- N4BP2 (NEDD4 binding protein 2)
- LRRN1 (leucine rich repeat neuronal 1)
- TENM2 (teneurin transmembrane protein 2)
- TMEM229A (transmembrane protein 229A)
- STIL (STIL centriolar assembly protein)
- DYNLL2 (dynein light chain LC8-type 2)
- CYP2A13 (cytochrome P450 family 2 subfamily A member 13)
- S100A2 (S100 calcium binding protein A2)
- OVGP1 (oviductal glycoprotein 1)
- KDM4C (lysine demethylase 4C)
- TRMT2B (tRNA methyltransferase 2B)
- WRAP73 (WD repeat containing, antisense to TP73)
- ZNF680 (zinc finger protein 680)
- JAG1 (jagged canonical Notch ligand 1)
- MLEC (malectin)
- HIVEP3 (HIVEP zinc finger 3)
- SRGAP3 (SLIT-ROBO Rho GTPase activating protein 3)
- DIPK2A (divergent protein kinase domain 2A)
- DNAAF11 (dynein axonemal assembly factor 11)
- SMG9 (SMG9 nonsense mediated mRNA decay factor)
- PCSK1 (proprotein convertase subtilisin/kexin type 1)
- SHISA7 (shisa family member 7)
- PCDHA6 (protocadherin alpha 6)
- ATG9A (autophagy related 9A)
- PARP4 (poly(ADP-ribose) polymerase family member 4)
- CASK (calcium/calmodulin dependent serine protein kinase)
- IL1A (interleukin 1 alpha)
- IL2RB (interleukin 2 receptor subunit beta)
- LYPLA1 (lysophospholipase 1)
- DEDD2 (death effector domain containing 2)
- UBAP1L (ubiquitin associated protein 1 like)
- ALDH1A2 (aldehyde dehydrogenase 1 family member A2)
- KIF26B (kinesin family member 26B)
- RBFOX2 (RNA binding fox-1 homolog 2)
- RPL12 (ribosomal protein L12)
- NDUFV3 (NADH:ubiquinone oxidoreductase subunit V3)
- EIF2AK1 (eukaryotic translation initiation factor 2 alpha kinase 1)
- GFRA3 (GDNF family receptor alpha 3)
- GLIPR1 (GLI pathogenesis related 1)
- PTGDR (prostaglandin D2 receptor)
- HRC (histidine rich calcium binding protein)
- KY (kyphoscoliosis peptidase)
- TMT1B (thiol methyltransferase 1B)
- HBEGF (heparin binding EGF like growth factor)
- S100A4 (S100 calcium binding protein A4)
- ERAP1 (endoplasmic reticulum aminopeptidase 1)
- PTX3 (pentraxin 3)
- MSR1 (macrophage scavenger receptor 1)
- SOX10 (SRY-box transcription factor 10)
- TNFAIP2 (TNF alpha induced protein 2)
- ODR4 (odr-4 GPCR localization factor homolog)
- DCST2 (DC-STAMP domain containing 2)
- CCDC175 (coiled-coil domain containing 175)
- VANGL1 (VANGL planar cell polarity protein 1)
- THAP2 (THAP domain containing 2)
- BCKDHA (branched chain keto acid dehydrogenase E1 subunit alpha)
- NELFB (negative elongation factor complex member B)
- FBXO21 (F-box protein 21)
- AASS (aminoadipate-semialdehyde synthase)
- CHORDC1 (cysteine and histidine rich domain containing 1)
- GPATCH8 (G-patch domain containing 8)
- SENP3 (SUMO specific peptidase 3)
- SLC44A2 (solute carrier family 44 member 2 (CTL2 blood group))
- WDR54 (WD repeat domain 54)
- ZNF619 (zinc finger protein 619)
- FRMD4A (FERM domain containing 4A)
- VCP (valosin containing protein)
- CXCL12 (C-X-C motif chemokine ligand 12)
- SCYL1 (SCY1 like pseudokinase 1)
- PIGH (phosphatidylinositol glycan anchor biosynthesis class H)
